# CPC007 A549 6H-fu jmbii127b-10.0

Organism: Homo sapiens
Source: Enrichr library LINCS L1000 Chem Pert
Set type: genes differentially expressed after treatment with a drug or compound
Resource: https://clue.io/

Up-regulated or higher (68):
- C2CD5 (C2 calcium dependent domain containing 5)
- NOSIP (nitric oxide synthase interacting protein)
- CAPRIN1 (cell cycle associated protein 1)
- ZNF287 (zinc finger protein 287)
- NRXN3 (neurexin 3)
- CLCN7 (Cl-/H+ antiporter 7)
- RMC1 (regulator of MON1-CCZ1)
- ASRGL1 (asparaginase and isoaspartyl peptidase 1)
- EP300 (EP300 lysine acetyltransferase)
- ARIH1 (ariadne RBR E3 ubiquitin protein ligase 1)
- TNFRSF11B (TNF receptor superfamily member 11b)
- HUS1 (HUS1 checkpoint clamp component)
- CYP51A1 (cytochrome P450 family 51 subfamily A member 1)
- DMPK (DM1 protein kinase)
- SLC14A2 (solute carrier family 14 member 2)
- SLC11A2 (solute carrier family 11 member 2)
- KLHL26 (kelch like family member 26)
- APBA1 (amyloid beta precursor protein binding family A member 1)
- CACNG4 (calcium voltage-gated channel auxiliary subunit gamma 4)
- MSRA (methionine sulfoxide reductase A)
- GLP2R (glucagon like peptide 2 receptor)
- ELAVL1 (ELAV like RNA binding protein 1)
- CD7 (CD7 molecule)
- BAX (BCL2 associated X, apoptosis regulator)
- RAD50 (RAD50 double strand break repair protein)
- CAT (catalase)
- BTF3P11 (basic transcription factor 3 pseudogene 11)
- HEMK1 (HemK methyltransferase 1, mitochondrial release factors N(5)-glutamine)
- HEY1 (hes related family bHLH transcription factor with YRPW motif 1)
- CDK10 (cyclin dependent kinase 10)
- TCTN1 (tectonic family member 1)
- HCG4B (HLA complex group 4B)
- PAX8 (paired box 8)
- KIF15 (kinesin family member 15)
- ERG (ETS transcription factor ERG)
- SMARCA4 (SWI/SNF related BAF chromatin remodeling complex subunit ATPase 4)
- DIAPH1 (diaphanous related formin 1)
- GPR22 (G protein-coupled receptor 22)
- DMWD (DM1 locus, WD repeat containing)
- ANKRD12 (ankyrin repeat domain 12)
- CCDC22 (CCC complex scaffolding subunit CCDC22)
- KDM4B (lysine demethylase 4B)
- BMP10 (bone morphogenetic protein 10)
- CACNG5 (calcium voltage-gated channel auxiliary subunit gamma 5)
- NTRK2 (neurotrophic receptor tyrosine kinase 2)
- VIPAS39 (VPS33B interacting protein, apical-basolateral polarity regulator, spe-39 homolog)
- KDM3A (lysine demethylase 3A)
- AFF1 (ALF transcription elongation factor 1)
- ASAH1 (N-acylsphingosine amidohydrolase 1)
- CEP57 (centrosomal protein 57)
- HLTF (helicase like transcription factor)
- CELA2B (chymotrypsin like elastase 2B)
- CD81 (CD81 molecule)
- PTK2B (protein tyrosine kinase 2 beta)
- CLDN15 (claudin 15)
- CLN3 (CLN3 lysosomal/endosomal transmembrane protein, battenin)
- EPOR (erythropoietin receptor)
- GPX3 (glutathione peroxidase 3)
- ECEL1 (endothelin converting enzyme like 1)
- ADAMTS7 (ADAM metallopeptidase with thrombospondin type 1 motif 7)
- HLF (HLF transcription factor, PAR bZIP family member)
- ARHGEF6 (Rac/Cdc42 guanine nucleotide exchange factor 6)
- CD40 (CD40 molecule)
- SIRT3 (sirtuin 3)
- CASKIN2 (CASK interacting protein 2)
- GFAP (glial fibrillary acidic protein)
- NXT1 (nuclear transport factor 2 like export factor 1)
- GUCY1B1 (guanylate cyclase 1 soluble subunit beta 1)

Down-regulated or lower (77):
ABHD6 ACBD3 ALDH1A3 AMPH AP1M2 ARHGAP33 ASIC2 BET1 CAPN10 CASP10 CD3E CD8B CDC42BPA CEP290 CEP85 CERS4 CFP CLDN11 CLEC7A CLN3 CLSPN COPE CPOX CTSE CTTN
CWH43 CYP1A1 EIF5A ETAA1 ETF1 ETV5 FERMT2 FMO2 GM2A GYG2 HAUS7 HAX1 HBB HFE HIC2 HSPA13 ID4 IL22RA1 IMPG1 ITGB5 ITSN1 KCNK7 KLHL9 KRT5 LPCAT4
LRRC15 MAPK13 MFNG MOCS2 NFIB NPBWR2 NQO2 NR4A2 OAZ2 PHC1 PMP22 PPIL2 PPP2R5D PRAF2 PTMA RADX RASA1 RBM34 RPA1 ST8SIA3 TCF12 TEFM TJP1 TPD52L2 TRAPPC13
XBP1 ZNF132
